Silenced gene: NEUROG2
Species: Homo sapiens
Database: CM4AI KOLF21J CRISPRi Gene Perturbation Atlas, Harmonizome

Up-regulated genes (214):
NKX6-2, MEPCE, DEFB131B, PDCD10, INSM1, LRRC55, CTSW, PDK4, KRABD5, SNX9, FGF10, PIRT, CELF3, P2RX1, NANOS3, PPP3CA, PAX2, OCM, EBF3, MSANTD3, SSBP1, RNF17, CFHR4, CD300LG, ARL14EPL,
IL36G, LOC124902436, EIF2S2, RGPD6, RFK, DMRT2, HSPA13, KHDC1L, CLEC18B, MYO1G, MRPL49, NTN5, PAX4, CCR9, ADGRG1, CSNK2A3, CHRND, MAP3K7CL, HPSE2, SPRR2A, FXYD3, CD300LF, TDO2, OC90, ZNF662,
CXCR2, OXT, SOX15, MOB3B, PLGLB1, TOPAZ1, ABCA4, SLCO1A2, KCNG2, PHACTR3, BCL10, BFSP2, CEMP1, SIM2, IGLL1, PCDHGA2, LACTBL1, DLL4, UNC13C, HPCAL1, CYP7A1, SDAD1, AKAP14, MYEOV, SART1,
OLIG1, CPN2, POTEF, NUPR1, TSPAN16, SPATA46, EIF5B, NMUR1, PLCD4, PLK5, CHRNB3, IFNL4, CCNJ, NXF3, PROZ, NUTM2B, PGAM4, STAP1, FAM185A, NXPE2, ILDR2, ADAD2, C1QL2, TMPPE, TRIM50,
TSPAN32, WDR87, VCX3B, GBA3, RAD51AP2, IL10RA, SLC2A5, NDP, ASB6, MED19, BNC1, HSD17B4, LMX1B, CHRDL2, LYZL2, ALDH3A1, MUSK, CD101, FOXA1, KLHL1, TSKU, GPR75, AADACL4, C10orf90, SERPINB5,
ZNF436, OOSP1, FOXG1, GDI1, STX11, CAPNS2, ATP6V1G2, TSGA13, TNFSF10, MEOX1, PSG4, ATXN1, F2RL3, TBX3, LOC124906010, AZGP1, VARS2, KRT81, NEU4, TAS2R19, RAB30, ASAH2, CHRD, DENND4A, TSSK4,
MDFIC2, TRARG1, STMND1, PEAR1, INSRR, FAIM2, LRRC3B, SPATA9, C5AR2, PCDHB13, TMEM52B, PRKRA, ZNF471, SEC24D, S100A1, TCN2, MAGI3, NUTM2A, LPAR5, COX6A2, SHISA7, PPP1R14C, PCP2, USP12, H4C12,
CNTF, MFAP5, IFI27, CUBN, C17orf113, VSIG10L2, PAX3, CNTFR, TMEM86A, OR1L8, ZNF331, CRACDL, HSD11B1, ACTL7A, RAG1, COL15A1, ASIC3, ADAMTSL5, CRYBB3, GML, SMARCD3, DUSP29, TUBB8, TAS2R3, PLA2G2A,
GPR22, COLEC10, GET1, TEX38, CYP3A43, RASAL3, DNAJC19, OR2B2, RSPH4A, SLAMF7, NR4A3, PSMA8, G2E3, LGALS2
